Gene set: Pien Tze Huang Based GSE133481 1
Species: Mus musculus
Database: Enrichr library RNAseq Automatic GEO Signatures Mouse
Study: GSE133481
Set type: genes differentially expressed between conditions of a GEO RNA-seq study

Up-regulated or higher (250):
2610528J11Rik, 9430038I01Rik, A1cf, Abca8a, Abca9, Abcb11, Abcd3, Abhd15, Acbd5, Acsl1, Acsm1, Acsm3, Acsm5, Adamts5, Adh4, Adh6-ps1, Adh7, Adipor2, Adrb3, Afmid, Agtr1a, AI182371, Akr1e1, Aldh8a1, Amacr,
Amt, Anln, Ano1, Aox3, Apol7a, Aqp11, Aqp9, Arhgap19, Arhgef37, Arsb, Asah2, Aspa, Atl3, Atp11c, B3gnt8, BC026585, Bco2, C1rl, Ca14, Cacnb4, Capn6, Cc2d2a, Ccna2, Ccs, Cdc20,
Cdkn3, Ces1d, Cfap44, Cib2, Cib3, Ckap2l, Clic5, Col14a1, Col4a4, Coq8a, Cyp1a2, Cyp2c55, Cyp2e1, Cyp4f14, Cyp4f15, Dbp, Dclre1a, Dhdh, Dhrs7, Dhrs7l, Dhtkd1, Diaph3, Dlgap5, Dsg1c, E2f1,
Enpp3, Enpp5, Epha1, Erbb4, Etnppl, F13b, Fads6, Fah, Fbln5, Fbxo3, Fdx1, Fmo1, Fn3k, Foxm1, Frem1, Galm, Gapdhrt, Ggt6, Ghr, Glt1d1, Gm14391, Gm14403, Gm15746, Gm42906, Gm43158,
Gm7463, Gm8941, Gm9978, Gne, Gpcpd1, Gphn, Gpr155, Grb7, Gulo, Hacl1, Hnmt, Hpgd, Hsd3b2, Hykk, Igfbp3, Il15ra, Il1rap, Itga8, Iyd, Izumo4, Keg1, Kif18b, Kntc1, Kynu, Lama3,
Lgr4, Lnx1, Lrrc3, Lrrn3, Lzts3, Mamdc2, Map2k6, Masp2, Mcc, Mcm10, Mis18bp1, Mki67, Mreg, Mtarc1, Mthfd1, Mtx3, N4bp2, Naaladl2, Narf, Ncam2, Ndrg2, Neb, Neil3, Neurl1b, Nfib,
Nipal3, Nmrk1, Nqo2, Nr1h4, Nr1h5, Nr3c2, Nudt16, Nudt7, Nxpe2, Ociad2, Olfm3, Olfml1, Omd, Optn, Pank1, Papss2, Pcyox1, Pde3b, Pdk2, Pdp2, Per3, Phka2, Pklr, Plagl1, Plk5,
Plpp3, Pls1, Plscr4, Pm20d1, Pmf1, Prodh, Proz, Prxl2a, Ptprd, Pygl, Rab11fip2, Rbl2, Rbm47, Rcbtb2, Rilp, Rmnd1, Rmnd5a, Rorc, Rpa1, Rps6ka5, Scnn1a, Selenbp1, Sephs2, Sepsecs, Siae,
Sirt3, Ska1, Slc10a1, Slc10a5, Slc16a7, Slc17a8, Slc25a13, Slc25a21, Slc25a48, Slc2a5, Slc2a9, Slc35e2, Slc38a4, Slc46a3, Slc9a9, Slco2b1, Smarca2, Snrk, Sp4, Spag5, Spc24, Srbd1, Srebf1, St6galnac6, Stard7,
Syt1, Tcea3, Thrsp, Tk1, Tlcd1, Tmem135, Tmem150a, Tnfrsf19, Trmt2b, Ttc23, Ttc38, Ttc39c, Txndc16, Ugt2a3, Upp2, Urad, Usp2, Usp40, Rad51, Zfp1003, Zfp385b, Zfp799, Zfp970, Zfp982, Zgrf1

Down-regulated or lower (250):
Lmcd1, Prmt2ip, Rin1, Nrg1, P3h1, Ccdc120, Sh3pxd2b, Cttn, Ptpn11, Tpm1, Clcf1, Procr, Ywhag, Wdfy1, Vcan, Rangap1, Eaf1, Spryd3, Cdk2ap2, Sack1g, Ubfd1, Areg, Chst11, Prss56, Skil,
Rae1, Mdn1, Pprc1, Mmp14, Rtkn, Foxp4, Srprb, Tes, Epha2, Qtrt1, Ttpal, Il1rn, Sf3b4, Ppp1r14b, Rab3gap2, Tm4sf4, Sprr1a, Ccm2, Slc25a33, Eif6, Lrp8, Sqstm1, Tnc, Litaf, Eif2ak3,
Capn2, Sack1a, Gclc, Dusp5, Cad, Spaca6, Gsr, Trip6, Ruvbl2, Tubb2a, Rcc2, Cdr2, Nupr1, Bax, Syt12, RP24-560O24.2, Slc41a2, Plin2, Cry1, Plekhh1, Ddx21, Dusp4, Dpp9, Noc2l, Phc2,
Gm8818, Hspb1, Eepd1, Lmna, Ago2, Plod3, Ampd2, Tgm2, Slc2a1, Ehd1, Pkp2, Fat1, Etv4, Polr1e, Lrrc8a, Sowahb, Ikbke, Gprc5a, Chmp4b, Map1s, Cfap157, Pwwp3b, Chka, Tgif1, Tut1,
Wdr1, Cdc42se1, Tnpo2, Dennd11, Slc3a2, Aldoa, Traf3, Pwp2, Vcl, Tagln, Krt8, Mthfd1l, Actb, Cep170b, Smn1, Ppp2cb, Thbs1, Cldn14, Pogk, Tnfaip1, Gtf2ird1, Ibtk, Inava, Itga5, Mvp,
Entpd7, Foxa3, Tanc2, Stk40, Cdkn1a, Unc119b, Btg3, Ube2g2, Ier5, 9130401M01Rik, Mogs, Ccl22, Pelo, Wdr74, Tgfa, Icmt, Sox9, Dyrk3, Myh9, Lrrc59, Txlna, Bysl, Nup93, Slc7a6, Trib3,
Dnajc12, Septin11, Timp1, Cxcl14, Anxa2, Hmga1, Mmp13, Aen, Frmd6, Etv5, Rbm42, Tdg, Gpr39, Tubb6, Atf3, Arhgef2, Tlnrd1, Map3k6, Tmem43, Ipo4, Plpp2, Slc16a3, Efhd2, Slc39a6, N4bp3,
Ncdn, F13a1, 6430548M08Rik, Trim27, Mt2, Gpat3, Itgb3, Slc7a11, Prune1, Armcx4, Mast2, Dgkd, Mtmr11, Grwd1, Tubb4b, Krt18, Tubb5, Tfe3, Trmt61a, Tagln2, Pdlim7, Fosl1, Smox, Bin1, Mical2,
Bcl2l1, Creb3l2, Nek6, Plscr1, Creld2, Tnfrsf12a, Cd14, Gm15280, Nol12, Pkm, Rhbdf1, Zdhhc18, Pcgf6, Synpo, Sdad1, Ube2o, Urb1, Lrg1, Cars1, Bop1, Wdr54, Fndc3b, Ifrd1, Pknox1, P4ha1,
Sars1, Slc16a6, Actg1, Ubqln4, Agfg1, Trim47, Sertad1, Btc, Arhgdia, Fhl3, Clcn5, Zmat3, Osbp, Syvn1, Ddit3, Slc35c1, Oxct2b, Wars1, Hmces, Mthfr, Ier2, Mybbp1a, Mocs1, Slc12a4, Cd300e
